Set: 14d GF
Species: Rattus norvegicus
Database: Enrichr library TG GATES 2020
Set type: genes differentially expressed in rat or human cells and tissues after a compound
Resource: https://toxico.nibiohn.go.jp/english/

Genes (59):
- 2610008E11Rikl (RIKEN cDNA 2610008E11 gene like)
- Abcc3 (ATP binding cassette subfamily C member 3)
- Acmsd (aminocarboxymuconate semialdehyde decarboxylase)
- Acot3 (acyl-CoA thioesterase 3)
- Acp3 (acid phosphatase 3)
- Akr7a3 (aldo-keto reductase family 7 member A3)
- Aldh1a7 (aldehyde dehydrogenase family 1, subfamily A7)
- Anxa7 (annexin A7)
- Apoa4 (apolipoprotein A4)
- App (amyloid beta precursor protein)
- Arsb (arylsulfatase B)
- Avpr1a (arginine vasopressin receptor 1A)
- Cited2 (Cbp/p300 interacting transactivator with ED-rich tail 2)
- Cryl1 (crystallin, lambda 1)
- Cyp17a1 (cytochrome P450, family 17, subfamily a, polypeptide 1)
- Cyp3a18 (cytochrome P450, family 3, subfamily a, polypeptide 18)
- Cyp3a23-3a1 (cytochrome P450, family 3, subfamily a, polypeptide 23-polypeptide 1)
- Edem1 (ER degradation enhancing alpha-mannosidase like protein 1)
- Epcam (epithelial cell adhesion molecule)
- Ephx1 (epoxide hydrolase 1)
- Fmo5 (flavin containing dimethylaniline monoxygenase 5)
- Foxh1 (forkhead box H1)
- Gpx2 (glutathione peroxidase 2)
- Gsta3 (glutathione S-transferase alpha 3)
- Hyls1 (HYLS1, centriolar and ciliogenesis associated)
- Insig2 (insulin induced gene 2)
- Lgsn (lengsin, lens protein with glutamine synthetase domain)
- Lox (lysyl oxidase)
- Lrig3 (leucine-rich repeats and immunoglobulin-like domains 3)
- Ltbp4 (latent transforming growth factor beta binding protein 4)
- Mest (mesoderm specific transcript)
- Nupr1 (nuclear protein 1, transcriptional regulator)
- Olr59 (olfactory receptor 59)
- Pklr (pyruvate kinase L/R)
- Plekhb1 (pleckstrin homology domain containing B1)
- Plekho1 (pleckstrin homology domain containing O1)
- Rcan2 (regulator of calcineurin 2)
- Rin2 (Ras and Rab interactor 2)
- RPS4L
- RT1-Da (RT1 class II, locus Da)
- S1pr2 (sphingosine-1-phosphate receptor 2)
- Scd (stearoyl-CoA desaturase)
- Sesn2 (sestrin 2)
- Sh3yl1 (SH3 and SYLF domain containing 1)
- Sik2 (salt-inducible kinase 2)
- Slc22a8 (solute carrier family 22 member 8)
- Slc6a6 (solute carrier family 6 member 6)
- Slco1a4 (solute carrier organic anion transporter family, member 1a4)
- Slco1a6 (solute carrier organic anion transporter family, member 1a6)
- Stac3 (SH3 and cysteine rich domain 3)
- Tkfc (triokinase and FMN cyclase)
- Tmem163 (transmembrane protein 163)
- Tomt (transmembrane O-methyltransferase)
- Tusc3 (tumor suppressor candidate 3)
- Ugt2a1 (UDP glucuronosyltransferase family 2 member A1)
- Ugt2b1 (UDP glucuronosyltransferase 2 family, polypeptide B1)
- Wipi1 (WD repeat domain, phosphoinositide interacting 1)
- Zdhhc2 (zDHHC palmitoyltransferase 2)
- Zfp697 (zinc finger protein 697)
